Organism: Homo sapiens
Source: Harmonizome dataset CM4AI KOLF21J CRISPRi Gene Perturbation Atlas
Set type: gene perturbation
Association: gene-gene perturbation associations by differential expression of gene A following perturbation of gene B
Measurement: gene expression by RNA-seq

Increased expression (245):
TMEM272, XIRP2, CXCR2, PRG2, APOA1, CATSPERT, OTOF, ANKS4B, SIM2, CAPN9, KCNJ10, DGAT2L6, VNN2, MRPL53, SCRG1, KCNE2, NWD1, OC90, LOC102724877, EOMES, CMTM2, LINC02798, ESPNL, TSGA10IP, GOLGA8R,
SOX18, HLF, UPK3B, MUC6, MAGEA2, DNAJC5B, PRELP, CABP4, CD19, ABCC9, INHBB, SLC46A2, SLC5A9, ZNF208, GJA10, BHLHE40, KNG1, MS4A15, RGPD3, CD68, CLEC5A, PRSS36, C8orf74, AVP, HAS1,
POSTN, GJB5, OR2J3, SLC15A5, XCL1, NEU4, GIMAP4, PECAM1, C11orf86, SLC39A4, HMX1, SIX2, OR9H1, DNAI7, TMEM275, SEPTIN14, SLC7A13, HAO2, ST6GALNAC2, GPX5, GPR33, VN1R1, RNF227, SPEM2, CIMIP2B,
CIMAP2, SPATA31F3, SPATA31H1, C1orf232, H2BK1, SMIM35, LHFPL7, TMEM225B, MUSTN1, BDKRB2, DOK7, SLC12A3, BHLHA9, C3orf80, VSX2, NR1I3, ACTL10, ERAS, NRN1, NTRK1, NPFF, S100G, SPATA25, ZNF705G, FAM107A,
PRG3, GPR132, OOSP1, C7, PLB1, GLIPR1L2, PLVAP, LDHC, CRYBB2, PRSS54, IER5L, OR14J1, MC5R, SUN5, NUTM2D, SLC7A4, POTEJ, PSG9, PXT1, GH2, ABI3, LRRC74A, CLCA2, AQP1, CDH17,
SCUBE1, CTXN3, AQP4, CTAGE15, KCNF1, CLDN34, NPBWR1, IL36R, ENTPD3, TCEA3, SOWAHD, GNA15, CALML6, A3GALT2, PDCL2, CHI3L2, PRPH, NAT16, LAMB4, ZNF835, SDSL, ANXA1, KCNK15, DDX53, ERAP2,
CXorf58, CD22, TNMD, ABRA, C22orf31, MZB1, PITX2, STRC, CLEC2A, RTN4RL1, BTG4, ANKRD2, ITIH6, CD8A, NPM2, SPAG6, NELL1, TGM6, EPHB3, NLRP3, SUMO3, C19orf85, METTL4, CHIC1, SULT2B1,
MACROH2A1, JDP2, ADSL, TIPIN, ZNF706, NUDT1, EOGT, RPS23, NAA60, TAS2R20, EGF, TOMM6, CFAP20DC, ARHGEF33, CEP19, LRRTM4, ALDH1A2, H3C10, MRAP, OVGP1, NCCRP1, C1orf87, NPIPB7, ECE2, HMGCLL1,
TIAM1, C20orf203, CD70, WFDC8, GRIN1, GP1BA, PCDHB12, GHDC, COL16A1, MON1B, FURIN, NEIL2, EPG5, WIPI1, IL18BP, WDR19, SUPT6H, TTC1, GPR176, EIF4A2, IER3, CDKN1B, GRAMD2B, NDUFB6, MT1E,
LDHA, RALGDS, SPOCK1, CFAP90, GART, CENPF, TMEM161A, SYAP1, GNPAT, LRP11, CHCHD4, SCAP, ZNF134, RPL17, PTPRR, SKAP1, FLYWCH2, AUH, ZNF90, PAFAH1B2

Decreased expression (126):
TRIM73 BMP1 SLC23A1 MOG LCN10 IGFL3 MFSD6L AKAP14 ABCC3 PRDM1 P2RY2 DDX43 KRTAP5-11 PRSS51 CARD9 HES7 SLC22A4 CFAP53 GABRA4 SLC16A6 ARHGAP30 PARP15 CSTL1 RASA4B SLC35D3
TEX46 C9orf43 PCDHGC3 CYP4X1 CIMIP4 TMEM253 SPINK1 TNPO2 CBX8 APOBEC4 S1PR5 NICN1 GSDMA CX3CL1 CFAP99 SMC1A MEI4 PWWP3B ARHGAP9 PCDHA11 TLK2 H4C11 KRABD3 C12orf60 SGTB
ZNF563 CLTCL1 SNAPIN SNX9 TCL1B SLC45A1 PPP1R26 CCDC25 SNX10 ACBD6 NFU1 MXD3 ALPK3 TBP VAC14 NEDD1 TEAD1 NBPF8 FAM43B NPPC PARD6G NIPSNAP3B DOC2B CD101 SLC47A2
TAGLN2 SNAPC5 PSMF1 PABPC4 PTBP3 FAM120A ZNF491 GLIS1 BST2 FKBP9 C13orf42 PCDHA5 DKKL1 ADPRHL1 GLB1L2 TNNI3K SMAD1 TIGD6 BMF LRRC8E LIN37 MN1 MEGF10 SYT13 SMIM1
ZMYM6 MAP1LC3B2 KANK2 RPS6KA3 FBXO44 GGCX TOMM5 H2BC4 EIF4H PDRG1 ZNF697 ANGPT1 SPATA2L WDPCP CIB2 CAP2 OMG KCNE5 TMEM132A LMAN2L ATP6V1E2 CAPZA1 CEP250 AMPH PLEKHN1
CEP170B

Set: MVB12A
multivesicular body subunit 12A.  (NCBI Entrez Gene Database, 93343)
